Rosiglitazone-1800 mg/kg in Corn Oil-Rat-Heart-3d
Rattus norvegicus, Enrichr library DrugMatrix

Set type: genes differentially expressed in rat or human cells and tissues after a compound
Resource: https://ntp.niehs.nih.gov/drugmatrix/

Up-regulated or higher (316):
Abcb6, Abcf2, Abra, Acaa2, Acadl, Acads, Acadvl, Acat1, Acox1, Acsl1, Acss2, Acta1, Actn2, Adam15, Adamts9, Adcy4, Afg3l2, Aifm1, Ak3, Akap12, Aldh3a2, Aldh6a1, Alkbh3, Amfr, Ankmy2,
Anp32e, Apoo, Aqp7, Arf4, Arl2bp, Arl6ip5, Arl8b, Arrdc2, Asah1, Atad1, Atp5f1c, Atp5f1d, Atp5pb, Atp5po, Bckdhb, Bfar, Bud31, Bzw2, C13h1orf115, Cabp1, Calm3, Canx, Cavin3, Ccl6, Ccng1,
Ccni, Cd36, Cd63, Cdkn1a, Cebpd, Cep19, Chmp5, Ciao2b, Ciapin1, Cidea, Cisd1, Ckm, Clpx, Clu, Col4a1, Comt, Cops2, Cops6, Cox7b, Cpd, Cpt1a, Cpt1b, Cryab, Cs, Csrp1,
Cstb, Ctla2a, Ctsf, Cyp2e1, Cyp4b1, Dab2ip, Ddc, Decr1, Depp1, Dgat2, Dkk3, Dnaja2, Dnajc9, Dnpep, Dohh, Dpp7, Ece1, Echs1, Ednrb, Eif2s1, Eif3g, Eif4ebp1, Eif5, Enc1, Ephx1,
Ephx2, Esam, Ezr, Fabp4, Fam107a, Fam162a, Fbxo6, Fermt2, Fgl2, Fhl1, Fkbp5, Fth1, Fundc1, Fzd5, G3bp2, Gask1b, Gbe1, Glce, Glul, Gpc1, Gpcpd1, Gpihbp1, Grpel1, Gspt1, Gstp1,
Hadh, Herpud1, Hibadh, Hmga2, Hprt1, Hrc, Hspb7, Hspb8, Ibsp, Ifngr1, Igfbp6, Immt, Inpp5a, Itgb1, Ivd, Ivns1abp, Klc1, Klf15, Klf9, Lamb2, Lamp2, LOC100910973, LOC494529, LOC690109, Lrg1,
Lrrfip1, Lyve1, Man2c1, Mccc1, Mdh2, Mfn2, Mgll, Mgst1, Mims1, Mpc1, Mrpl11, Mrpl41, Mrpl43, Mrps12, Mrps35, Mrps7, Mtus1, Mxd4, Mybpc3, Myl3, Napa, Ndfip1, Ndufa10l1, Ndufa5, Ndufb11,
Ndufv2, Nek9, Neurl2, Nexn, Nol3, Nptn, Nqo1, Nr1d2, Nrbp2, Nudt21, Nudt4, Oas1k, Pan3, Pbld1, Pde4dip, Pdia3, Pdk1, Pdk2, Pdk4, Pdlim3, Pebp1, Penk, Per1, Pfdn5, Phb2,
Pitpnb, Pitrm1, Pklr, Plat, Plin3, Pln, Pmpca, Pnpla2, Pparg, Ppm1a, Ppp1cb, Ppp1r3c, Ppp2ca, Ppp2cb, Prdx1, Prodh1, Psma1, Psma4, Psma5, Psmc1, Psmd2, Ptgr1, Ptpn11, Pttg1ip, Pxmp2,
Pyroxd2, Rab11b, Rab12, Rab21, Rab5if, Rapgef5, Rbis, Rbm39, Retreg1, Retsat, RGD1564906, Rhot1, Rnasek, Rpl10, Rpl10a, Rpl12, Rpl23, Rpl6, Rps11, Rps20, Rps6, Rps8, Rpsa, Rraga, Sccpdh,
Scp2, Sdf4, Sec31a, Sesn1, Sik1, Slc12a7, Slc16a1, Slc22a1, Slc25a20, Slc3a2, Slc4a3, Slc7a6, Smad5, Snn, Snrpb, Snx33, Sod1, Sod2, Sorbs1, Sox17, Sparc, Spink8, Spsb1, Srsf11, Srsf5,
Sts, Sult1a1, Swi5, Tagln2, Tceal8, Tcp11l2, Terf2ip, Tfam, Timm10, Timp4, Tm9sf2, Tmem14c, Tmem50b, Tmod1, Tnfrsf12a, Tnni3, Tnrc6a, Tob2, Tpt1, Trappc13, Trex1, Trim63, Trio, Tsc22d1, Tsc22d3,
Tspan3, Ttc1, Txn1, Txnip, Ube2b, Ubl3, Ubxn6, Use1, Usp2, Usp28, Vdac2, Wdr18, Wsb2, Ybx3, Zfand6, Zfp330

Down-regulated or lower (284):
Gsta2, Ndufaf8, Atp5f1a, Nid2, Isyna1, Cav1, Ndufs7, Ppp1cc, Col4a5, Marcks, Rps19, Tie1, Uqcrc2, Egln1, Psmb7, Macrod1, Apoa1, Slc38a2, Smpd1, Arhgap21, Ldha, Pgap6, Tppp3, Akt1, Rpl32,
Araf, Tuba1b, Dyrk2, Igfbp5, Ptp4a3, Rnps1, Tns1, Tln1, Tcp1, Cops9, Cisd3, Vps51, Pabir1, Ndufb8, Rps3a, Myadm, Rarres2, Isg20l1, Itpa, Mrps24, Fhl2, Fblim1, Vim, Pecr, Sub1,
Eva1b, Paqr6, Samm50, Plk2, Jun, Rrad, Pts, Cox6a2, Flna, Egln3, Stard7, Cox8b, Kmt2b, Hspa5, Tpm4, Chst10, Hrg, Tubb5, Pcca, Mrpl28, Ahdc1, Nedd4, Lamp1, Sdhd, Eln,
Tgm2, Hdac7, Ehd2, Htra1, Prap1, Tpm2, Gnb1, Dhrs7c, Sln, Pnrc1, Csrp3, Cavin1, Selenow, Acta2, Itm2c, Popdc2, Postn, Cdc42, Bmal1, Hopx, Itga7, Tle5, Tsc22d4, Mrps23, Rhoc,
Apln, Atp5mc2, Hspb6, Cxxc5, Acadm, Tmem38a, Ppp1r18, Fabp2, Cdh13, Sh3bgr, Dennd5a, Mrpl17, Tacr1, Ndufs2, Ndufa3, Banf1, Col6a3, Tcf4, Crat, Sert1, Atp5mf, Ndufb7, Kgd4, Ttyh3, Irf2bpl,
Col5a3, Unc119, Pcsk6, Arhgef7, Slc4a1ap, Gja1, G0s2, Itgbl1, Dpp4, LOC100125365, Fos, Dsp, Tpd52l1, Ola1, Itgb1bp2, Pgk1, Sae1, C1h11orf58, Sparcl1, Dstn, Nfib, Abcc1, Agrn, Rpl29, P4hb,
Nnt, Plpp7, Sdhb, Lsp1, Slc25a3, Alas1, Niban2, Sox18, Bri3, Cox5a, Psme1, Bola3, Mmp15, RT1-Da, Mrps5, Ppa1, Ddx6, Mfap5, Zfp219, Coa5, Stmn1, Poglut3, Ostf1, Ndufb5, Id3,
Rgs5, Dmac1, Fabp1, Kcna2, Tmem256, Micos10, Ldb3, Adamtsl4, Nrep, Hspa8, Akr1b1, Rcan2, Dcn, Schip1, Myh11, Cuta, RGD1561181, Cox14, Fkbp1a, Polr2c, Cope, Prdx2, Tfrc, Palm2akap2, Col6a1,
S100a4, Rnpep, Lamtor1, Tln2, Ptgfrn, Fam111a, Thada, Il16, Med1, Ankrd10, Dock9, Mrpl18, Gpx3, Scn4a, Phospho1, Mag, Nme2, Dlat, Hhatl, Tpm1, Inhbe, Fitm1, Ndufb10, Lgals1, Akr1c14,
Msl2, Rps17, Rtl8a, Idh3g, Apoe, Ints13, Tnfsf12, Mcrip2, Pgam1, S100a16, Phlda1, Atp1b1, Plxnd1, Nlgn2, LOC685548, Adprhl1, Luc7l2, Mmp2, Col5a1, Rrp7a, Ppp1r14c, Osbpl9, Vegfa, Ppp3ca, Cfl1,
Trim72, Doc2g, Cxcl12, Atp5mc3, Arid2, Jam2, Cox18, LOC120102456, Prps1, Baat, Kti12, Sar1b, Adora3, Btg2, Tmem41a, Uqcrh, Ltbp4, Pcdh19, Otud4, Pcolce, Fh, Tmem65, Pxdn, Trak1, Podxl,
Mmrn2, Chchd3, Pnp, Glod5, Slpi, Ghdc, Hikeshi, Abi3bp, Anpep
